# CPC015 A375 6H-hydroquinidine-10.0

Organism: Homo sapiens
Source: Enrichr library LINCS L1000 Chem Pert
Set type: genes differentially expressed after treatment with a drug or compound
Resource: https://clue.io/

Up-regulated or higher (35):
- ACKR4 (atypical chemokine receptor 4)
- ZNF10 (zinc finger protein 10)
- ARMCX6 (armadillo repeat containing X-linked 6)
- RARB (retinoic acid receptor beta)
- AKTIP (AKT interacting protein)
- NPBWR2 (neuropeptides B and W receptor 2)
- EPS8 (EGFR pathway substrate 8, signaling adaptor)
- ALDH6A1 (aldehyde dehydrogenase 6 family member A1)
- PMPCA (peptidase, mitochondrial processing subunit alpha)
- ITGA5 (integrin subunit alpha 5)
- AASS (aminoadipate-semialdehyde synthase)
- PNLIPRP2 (pancreatic lipase related protein 2 (gene/pseudogene))
- CAPRIN1 (cell cycle associated protein 1)
- MELK (maternal embryonic leucine zipper kinase)
- BAG3 (BAG cochaperone 3)
- AGPAT2 (1-acylglycerol-3-phosphate O-acyltransferase 2)
- ARPP19 (cAMP regulated phosphoprotein 19)
- ALDH3A2 (aldehyde dehydrogenase 3 family member A2)
- ITGB3 (integrin subunit beta 3)
- AGRN (agrin)
- GLRX (glutaredoxin)
- ST3GAL6 (ST3 beta-galactoside alpha-2,3-sialyltransferase 6)
- FN1 (fibronectin 1)
- NALF2 (NALCN channel auxiliary factor 2)
- PTK2B (protein tyrosine kinase 2 beta)
- CLEC16A (C-type lectin domain containing 16A)
- FKBP1A (FKBP prolyl isomerase 1A)
- PRY (PTPN13 like Y-linked)
- NR2F6 (nuclear receptor subfamily 2 group F member 6)
- BABAM2 (BRISC and BRCA1 A complex member 2)
- CD6 (CD6 molecule)
- FZD2 (frizzled class receptor 2)
- C2 (complement C2)
- FMO2 (flavin containing dimethylaniline monoxygenase 2)
- EDA (ectodysplasin A)

Down-regulated or lower (39):
ALDH7A1 ERC2 ZNF862 H2BC8 NQO2 TNFRSF4 FBXO7 IL16 VEGFA TCF21 SRC TOMM70 SIKE1 SPINK2 PRX SLC17A2 PLXNA1 CDT1 PLXDC1 IDUA ZNF83 USP22 RIMS2 GPD2 SQLE
CTBP2 SLC22A1 SNAPC3 GOLT1B ZNF821 RPL18 KCNJ12 SSTR3 SOD2 ZNF91 RFX1 RFPL2 CEND1 SERPINB3
